cloperastine
Homo sapiens, DSigDB

Evidence: expression signature from Connectivity Map microarrays

Up in MCF7 cells (21):
- DNAJB9 (DnaJ heat shock protein family (Hsp40) member B9)
- GPR87 (G protein-coupled receptor 87)
- BHLHE40 (basic helix-loop-helix family member e40)
- KLF6 (KLF transcription factor 6)
- GDF15 (growth differentiation factor 15)
- RIGI (RNA sensor RIG-I)
- TNFAIP3 (TNF alpha induced protein 3)
- PMAIP1 (phorbol-12-myristate-13-acetate-induced protein 1)
- SLC7A11 (solute carrier family 7 member 11)
- DDIT3 (DNA damage inducible transcript 3)
- IFIT1 (interferon induced protein with tetratricopeptide repeats 1)
- PPP1R15A (protein phosphatase 1 regulatory subunit 15A)
- MAFF (MAF bZIP transcription factor F)
- KLHL24 (kelch like family member 24)
- OASL (2'-5'-oligoadenylate synthetase like)
- CCNG2 (cyclin G2)
- ATF3 (activating transcription factor 3)
- DDIT4 (DNA damage inducible transcript 4)
- MT1F (metallothionein 1F)
- EGR1 (early growth response 1)
- FOS (Fos proto-oncogene, AP-1 transcription factor subunit)

Down in PC3 cells (37):
ACTR2, ATXN7L3B, CCDC88A, CYP1B1, DBT, DCAF7, DHX9, DICER1, EFNB2, EHHADH, EIF5A, HAS2, HIPK2, HSPA1A, HSPA1B, IGFBP5, LINC00273, MET, MIS18BP1, MOB1A, PAPOLA, PLPBP, PTGER4, PTHLH, SET,
SETD2, SETP4, SF1, SOX9, SPIN1, SRSF7, SUZ12, SUZ12P1, TMPO, TUBGCP5, USP10, WNK1

Up in PC3 cells (46):
AKAP17A ARHGEF2 ASNS BIRC3 C1orf116 CCNO CHAC1 CNOT3 CSGALNACT1 CTH CXCL2 CXCL8 DDIT3 DDIT4 DENND3 DNAJB9 DUSP5 GDF15 GPRC5A HDAC9 HERPUD1 HMOX1 HSPA5 HYOU1 IL33R
IL6 INHBA MANF MT1F MT1M PCK2 PDIA4 PTGS2 PTX3 RAD9A SAMD4A SDF2L1 SLC1A4 SLC30A1 SLC7A11 SQSTM1 STC2 TGFB2 TMEM50B TRIB3 WIPI1
